Gene list: 1-Naphthyl Isothiocyanate-30 mg/kg in Corn Oil-Rat-Bone marrow-1d
Species: Rattus norvegicus
Database: Enrichr library DrugMatrix
Set type: genes differentially expressed in rat or human cells and tissues after a compound
Resource: https://ntp.niehs.nih.gov/drugmatrix/

Up-regulated or higher (306):
Trir, Ctbp1, Gss, Rnf5, Ubqln1, Arap1, Rpl39, Prps1, Ldha, Dctpp1, Kntc1, Mrps24, Dusp2, Tle5, Slc6a18, Clk4, Stmp1, Nudt21, Rheb, C1qa, Bcas2, Psme1, Brd2, Glmp, Rpl21,
Cdk1, Pik3cd, Gtpbp2, Copb2, Usp5, Rapsn, Cox19, Cox7a2l, Zfp414, Npc2, Smco4, Cited4, Git2, Sar1b, Psmd3, Atp5mc2, Sumo3, Pom121, Slpi, Hspa8, Srsf5, Amigo3, Med10, Cox14, Ctdsp1,
Gstp1, Rmnd5a, Cc2d1b, Slc7a9, Rnh1, Prpsap2, Znrf1, ARD1, Hmox1, Cndp1, Inpp5f, Nucks1, Psmb3, Prc1, Nedd8, Mrps31, Cops4, Ndufa5, Psmc4, Kat2b, Vdac2, Mgat3, Dhrs11, Ppp1cc, Hck,
Odc1, Psmd13, Mrps25, Srd5a3, Gda, Copz1, Kel, Akr1a1, Mrpl28, Cdc42, Pola2, Rraga, Gata1, C1qc, Adipor2, Rfx7, Trim28, Isyna1, Fbxw11, Vps36, Psma1, RGD1563521, Tgif1, Ppp3ca, Atp6v1c1,
Ddi2, S100a9, Sars1, Ypel3, Hip1r, Msrb1, Slc25a21, Rhoc, Baz1b, Taldo1, Vps9d1, Slc7a1, Smad5, Chd3, Alad, Creg1, Atg101, Mybl2, Hemgn, Prkag1, Tk1, Nup37, Fancd2, Trrap, Erp29,
Med25, Timm13, Ppp1ca, Nkg7, Psmg1, Tprg1l, Pdlim3, Ubl4a, Orm1, Mpp1, Acyp1, Polr2i, Setd1a, Unc50, Srrm1, Puf60, Hmgb2, Kansl2, Exosc2, Deaf1, Alas2, Gadd45a, Hal, Thpol1, Ppp1r9b,
Snrpa, Ndufs7, Arhgef7, Lamp1, Spc24, Arl4a, Cog2, Atp13a1, Coro1b, Tmem14c, Papss1, Ppp1r18, Rpl10a, Anapc15, Dennd4b, Samm50, Tubb4b, Adprs, Syk, RGD1561181, Smox, Abcb6, Cdc45, Pole4, Atp1a3,
Ndufb8, Polr1h, Cops9, Serp1, Lig1, Map2k5, Rhog, Gtf2b, Psmc1, Tmpo, Septin1, Apeh, Tor1aip1, Sert1, Pmvk, Sf3b2, Naxe, Tyrobp, Apoe, Tmem256, Pnp, Asns, Pcsk7, Bsg, Gypc,
Bms1, Adam15, Gadd45gip1, Mob2, Sae1, Pgls, Fcna, Supt16h, Cln6, Maf1, Urah, Ube2z, Smc3, Hipk1, Ubqln4, Larp7, Slc16a1, Nsun2, Arf5, Etf1, LOC100912041, Clns1a, Prcc, Psmd11, Polr2c,
Prf1, Nap1l4, Alox5ap, Psmb7, Pnrc2, Wbp2, Tubb5, Prdx2, Cbx5, Actl6a, Numa1, LOC682398, Emg1, Ints14, Cyb561a3, Tnpo3, Mtarc2, Mbd3, Ap2m1, Banf1, Tst, Psma6, Cyb5a, Rpp30, Kmt5c,
Tuba1b, Csde1, Hbs1l, Eif3g, Bloc1s2, Emc10, Dhrs1, Rps15, Ptprj, Slc66a2, Fcf1, Ctss, Psmb10, Rgr, Polr2g, RGD1564906, Lamtor1, Phospho1, Vps29, Sdhb, Flna, Mrpl17, Ppa1, Sdf2l1, Usp3,
Dnase1l3, Ucp2, Atp5f1d, Pttg1ip, Lgals3bp, Rnf10, Minpp1, Sft2d1, Tsn, Atp5mc3, Coa5, Rpl12, Slc7a7, Ndufb11, Lsp1, Pcna, Eif2s1, Pip4p1, Nsmaf, Gars1, Eif5, H1f0, Mrpl10, Itm2c, Spc25,
Coq7, Ddx1, Ubald1, Kifc1, Tmem222, Rexo2

Down-regulated or lower (294):
Acta2, Adora3, Akap17a, Akt1, Ankrd10, Ankrd13c, Anxa1, Ap1s2, Arf4, Arhgdib, Arl6ip5, Arl8b, Arrb2, Atg12, Atp2b1, Atp5f1a, Atp5f1c, Atp5mc1, Atp5mf, Atp6ap2, B3GNT1, Bcap31, Bpgm, Brk1, Bst1,
Btf3, Btg2, C17h6orf62-ps1, Ca2, Calm2, Casp2, Ccl6, Ccni, Ccz1, Cd37, Cd44, Cd48, Cd53, Cd74, Cdc50a, Cdca4, Cdkn2c, Cdr2, Cdv3l1, Ceacam1, Cenpt, Cfl1, Chchd3, Chmp5, Ciao2b,
Cib1, Cic, Cks2, Clta, Cltc, Cnn2, Commd8, Cox5a, Cox7b, Coxfa4l3, Cpeb4, Cr1l, Cs, Cxcl12, Cxxc5, Ddx39a, Ddx6, Diaph1, Dnajc8, Dnajc9, Dnmt1, Dstn, Dusp7, Dync1i2, Eef1b2,
Eef1g, Eif3h, Eif4a1, Eif5b-ps1, Emb, Eri1, Ewsr1, F5, Fam111a, Fam117a, Fam120a, Fcmr, Fcnb, Fech, Fgl2, Fhl1, Fmnl3, Fth1, Gabarap, Gbe1, Gclm, Glod5, Glul, Gmfg, H2ax,
H2az2, HIAT1, Hmbs, Hmga2, Hmgb1, Hmgn1, Hnrnpa1, Hnrnpf, Hnrnpk, Hnrnpm, Hopx, Hp1bp3, Hrg, Hspa5, Ibsp, Ifngr1, Igfbp5, Inhbe, Irak1, Jchain, Kdelr2, Krcc1, Lcn2, Lcp1, Lcp2,
Ldhal1, Lgals3, Lig4, LOC120102456, LOC366772, LOC690109, Lrg1, Lsm14a, Lsm5, Luc7l2, Lyl1, Lyz2, Mcm5, Mdh2, Med24, Memo1, Mier1, Mki67, Mmp14, Msl1, Mta2, Mxd4, Myh9, Ncapd2, Ndufa3,
Nedd4l, Nek9, Nfe2, Nlgn2, Nme2, Nop53, Nptxr, Npy, Nudt4, Nup107, Ogt, Os9, Pabir1, Pacc1, Pcbp1, Pck2, Pdia3, Pdlim1, Pecr, Phf2, Plbd1, Pon2, Popdc2, Ppp1cb, Prdx1,
Prg2, Prpf38b, Prpf39, Prph, Prr13, Psmb4, Ptpn11, Ptpn18, Ptpn6, Pts, Qki, Rab27a, Rab5if, Rab6a, Ran, Ranbp9, Rasa3, Rb1, Rbbp7, Rbis, Rbm10, Rbm3, Rbm39, Rbm8a, Rere,
Rfc1, Rnaset2, Rnf130, Rpia, Rpl10, Rpl23, Rpl29, Rpl32, Rpl35a, Rpl6, Rps11, Rps17, Rps19, Rps20, Rps3a, Rps5, Rps6, Rps7-ps20, Rps8, Rpsa, Rrm1, Rsad2, Rsrc2, S100a4, Sdcbp,
Sec11a, Selenof, Selenoh, Serf2, Sfpq, Sh3bgrl3, Skap2, Slc30a9, Sltm, Smap2, Snrpb, Snrpel1, Snw1, Snx5, Son, Sparc, Spcs3, Spop, Sptbn1, Srgn, Stard7, Stmn1, Stt3b, Sypl1, Syvn1,
Tacc3, Tacr1, Tagln2, Tardbp, Tcp11l2, Tfrc, Tgoln2, Tln1, Tm9sf1, Tmcc2, Tmed2, Tmed9, Tnfsf13, Top1, Tpm4, Tpt1, Trappc13, Tsc22d4, Tspan3, Txn1, Uba2, Ube2j2, Ubl3, Uhrf2, Uqcrh,
Usp32, Usp33, Vdac3, Vim, Vps51, Vrk3, Vwf, Wdr1, Xpo1, Xpo7, Ybx1, Ybx3, Ypel4, Ywhah, Zc3h15-ps3, Zc3h7a, Zfand6, Zfp36l1, Zfp638
